Organism: Homo sapiens
Source: Enrichr library Drug Perturbations from GEO
Set type: genes differentially expressed after treatment with a drug or compound
Resource: http://www.ncbi.nlm.nih.gov/geo/

Up-regulated or higher (288):
TST PHYH FKBPL STX8 CYB5R1 GLB1 RRAGC SPTA1 TUFT1 FRYL WASHC3 TJP2 CPQ SLC39A8 RHD ANKRD27 FAM117A TP53BP2 TPGS2 YPEL5 ZNF273 CARHSP1 TNNI3 RGCC IFT52
BIRC2 RHAG ASH2L VAT1 ARHGAP12 CEP192 MRC2 TRANK1 HECTD4 SLC2A1 YWHAH ZC3HAV1 LMOD1 AIDA CROCCP2 ZFPM2 MPPE1 DUSP21 ALAD HMBS BLVRB SPG11 LGALS3 UPF2 ALDH1A1
GYPA AK1 USP15 CYP3A5 LMO2 PPT2 TUBB1 TRIM52 DUSP1 KLF1 SH3YL1 TTC3 GRN CPEB1 BSG IQGAP2 EPM2AIP1 OSBPL9 RCOR3 SLC35E2B H2AC11 TFR2 H2AC8 IQSEC1 TAX1BP3
CPOX HBA1 FOXO3 GALNT6 CDKN1C CDKN1B KLF10 TMEM9B ARL6IP5 JAK2 SNX2 RNF187 ZNF266 TPP1 TBC1D5 GDE1 STX7 GPNMB TNXA SERPINF1 CERT1 SLC25A21 PRKAB1 NSF EPB42
DDHD2 CITED2 NPRL3 GYPC LBH SLC22A4 S100A4 KCNN4 FEZ1 CDC27 NXT2 ASAP1 STAM HBD CSTB PISD CTSB ICAM4 ARHGAP45 ANXA4 LONP2 TRIM58 MRTFB CHSY1 TMT1A
SSX2IP DET1 NPC2 TMOD1 PLA2G12A ATP6V1D SLC4A1 TUBB6 WASHC2C NBAS ST3GAL5 LXN KRCC1 ALAS2 PCMTD2 ZSCAN31 PSAP HBBP1 SLC30A1 ABHD5 BTG1 RASA4 KLHL27 RSRP1 SLC22A5
PPOX TAL1 NCOA4 MAN2A1 BPGM PKLR GYPE AQP1 NPL MYL4 NME4 RHOT1 NRIP3 SAGE1 SCP2 GALNT10 HBB PARP12 SERPINI1 TESC KEL SS18L1 H2AC17 PCTP SLC25A37
GALC OAT ANKRD13C-DT NCOA1 SLC29A1 H2AC6 CLK4 PPP2R3C UROD SP140L PANK2 COL18A1 BTG2 NEU1 HBZ UROS TSC22D1 SERHL H2AC25 PITX1 NARF HMGCL NNT TENM1 GLRX
SLC11A2 KIAA0513 PPP3CB EPOR ANXA2 TCF4 PFDN5 ECH1 H3C10 SORD C11orf21 PIK3R1 PIGZ MOSPD1 ANO10 DHTKD1 CCDC92 SLC7A8 SLC30A9 AMHR2 TMEM14B SERHL2 DENND4A FRAT1 TRIP4
GYPB EHD1 DAAM1 KAT2B MGST3 TXNIP FBXO3 ERMAP TSPAN32 RESF1 FKBP1B OPTN DENND1B CAT ZNF652 ARMCX6 FLOT2 KLF3 RHCE PLEKHF2 UGCG NINJ2 ADD2 ST6GALNAC4 H2AC13
CLIC3 CLCN3 XK ZNF117 WDR7 EIF2AK1 HBQ1 SLC30A10 FECH SELENOP THG1L SCPEP1 SELENBP1 MAN2A2 ANK1 CHMP3 FRAT2 CHST11 CAST FAXDC2 RELN CYBRD1 PIK3R3 GFI1B ABCA8
AMMECR1 AHSP ATG14 ATP5IF1 ASAH1 SLC10A3 RPS6KC1 DCAF10 CHST2 SH3BGRL IMPA2 CCND3 DERA

Down-regulated or lower (312):
UCK2, PRKCB, ANKRD55, PIM2, STARD8, DAPK1, RAI14, PDE4DIP, GNL3, MYC, ESYT1, GOT1, PHACTR2, SRM, FDFT1, SLC38A1, DNAJC12, BCAT1, ITPR1, NQO2, SDF2L1, LSR, NOC2L, PSME3, CEBPG,
HNRNPAB, PFN1, MLLT11, IER2, EGLN3, SLC2A14, ATP2A3, MIR21, MYB, TGIF1, CFAP298, CD33, ZMPSTE24, INTS9, FCGR2C, GABRE, TAF1A, HMGCR, PCK2, CEBPB, LIMA1, EMG1, NQO1, DNMT3B, SYNGR3,
TRPV2, MEF2C, PKM, GCH1, FLNA, SPC25, CTSC, EBNA1BP2, PLCL1, PDIA5, MAK16, LSG1, SLC7A11, SERF2, PSRC1, IARS1, WARS1, ARG2, IDI1, NAA15, LYN, CFHR1, YES1, FDXR, NFE2L2,
TGFB1, SLC39A14, JPT1, MRPL4, TFB2M, HES1, RUVBL1, ECM1, SCG3, PAK1IP1, BID, CD24, FAM3C, ARHGAP22, MCCC2, SHMT2, ETV5, FOSL1, RHOB, MANF, RBM28, LRRC8D, HSPA9, BOLA2, POLR3G,
PLK1, MRTO4, POGK, ALDH1A2, LRRC61, MRPS2, BCL2L1, ERI3, ITM2A, CENPA, PLTP, VASP, CD53, NOC3L, MAFF, SERPINB9, TCOF1, NHP2, FKBP4, CFH, HHEX, MRPL12, SINHCAF, IFITM2, RPL39L,
MCL1, BOP1, CTSH, PPIB, WDR74, JUND, PA2G4, PTP4A3, LAPTM5, IMP4, SLC7A5, ID1, ACTN4, BAMBI, ITGA5, MARS1, DPAGT1, PBK, GCSHP5, CAP1, UBE2S, PFAS, VIM, SLC1A5, KPNA2,
CAVIN2, LAPTM4B, ATG101, PHLDA2, SAMSN1, TIMM10, PUM3, HSP90B1, ATF3, DDIT4, GBE1, NOS3, KRT18, YARS1, ARPC5L, IDH3A, C1QBP, CXCL3, GATA2, EPB41L2, ENO1, ZNRD2, EIF4EBP1, CALB1, DAZAP1,
PSAT1, FAM216A, CYCS, PLXNA1, NOLC1, SLC35F2, CD3D, TRIB3, GMFG, DAB2, PRF1, ANTKMT, MSN, PTPN7, TXNRD1, TAGLN2, UAP1, RPP40, RUVBL2, GCLM, RAC2, INSIG1, YRDC, CD69, RAB31,
NME1, FABP5, EXOSC4, CXCL8, LY6E, PPP1R26, TPST2, RIOX2, CTH, TUFM, ABCE1, CKS2, LRRC8B, SRGN, SLC38A2, CCT6A, CAVIN1, SLC27A5, NUDT3, DDX10, INPP1, RHOG, ZYX, CCDC86, DGKZ,
PLAU, ZNF593, ARHGAP25, EGFL7, SLCO4A1, TNFRSF1A, IFITM1, EGR1, ACLY, HK2, CCND2, DHCR7, SNRPA1, SMAGP, TMSB4X, XBP1, AMIGO2, RAP1B, HMGCS1, CDC20, MIF, DDA1, SEL1L3, UTP11, CISH,
TMEM158, GRPEL1, WT1, IER3, FDX1, CEP55, PMAIP1, IMPA1, ACTR6, BHLHE40, KRT10, GABBR2, BUD23, EIF4G1, COTL1, SCD, GALE, DDX21, TFAM, LONP1, ASNS, RAB11FIP1, SH2B3, S100A11, TNFRSF10B,
GFPT1, SLC25A32, TPM4, ARHGDIB, GARS1, NDUFAF4, SLC2A3, CHAC1, IFITM3, CASS4, WDR3, IPO4, MRPL2, FN1, POLR3D, IGFBP4, PDCD5, CMTM6, RHOH, SLC20A1, RRAS2, STIP1, PMP22, ERAL1, VARS1,
FNDC3B, HSPA5, PRMT1, MTHFD2, AHSA1, FCGR2A, NDC1, CAPG, ARL4A, SOCS2, CBFB, TIMP1

Set: imatinib DB00619 human GSE1922 sample 2457
Study: GSE1922
